Striatum RNA M39 Module (Orangered4) PMID26900923
Homo sapiens, Enrichr library HDSigDB Human 2021

Study: PMID:26900923
Set type: gene signatures collected for Huntington's disease research
Resource: https://www.hdinhd.org/

Genes (294):
AGPS PBRM1 UPP2 ANKFY1 RIC3 PRRG3 APPBP2 AP3S2 SOD2 CNTRL MTSS1 CEP97 CHD5 EIF4G3 PCDHB2 PLEKHM3 NKRF PCDHA10 QSER1 RLIM DCBLD2 ANKRD42 ADGRA3 KIF3A FRS2
LHFPL3 SARM1 HECW1 UTP20 TBC1D9 SLC36A4 MRGPRE BICD1 IFT88 DOCK9 LIN9 EXOC6B POLR3A NEXMIF IFT80 USP13 PCDHB13 ABCA1 IKZF2 TCP11L1 PCDH15 PRUNE2 IREB2 BTBD9 ABCA7
WRN STK36 NEO1 GMPS ATP6V1A GPRASP1 KANK1 CBLB STXBP4 CEP192 ZC3HAV1 MAGI1 MAPK9 PCDHB15 ARMH4 BAZ2B EBF2 GAB2 CYFIP1 CDS2 LPIN2 RFC1 ABCA2 MIAT ANO1
ACADSB RO60 DUBR ITPRID2 CR1 EIF1AX CHL1 MTM1 TRAK2 ZRANB3 CHD3 PCDHA6 EPB41L4B FAR2 ARL5A RB1 SLC16A5 CDC42BPA RUFY3 RCAN3 PCDHA3 CTPS2 HERC3 CEMIP2 POLR1A
FMN2 SIM2 POMT2 CYB5D1 ZNF275 PPP2R3A ZNF608 IGSF3 CR1L MRPS5 RDX USP46 PCDHB11 NEK1 FLVCR1 SNTB1 VPS8 MYBL1 PREPL HLTF SLC44A5 CCDC50 SCARB2 ASB1 PAH
GTF3C3 ANAPC1 ZDHHC20 PAK3 GPD2 FOLH1B GABRB2 YIPF6 KIF21A SIAH3 CAST MAP3K7 HUS1 ARMCX4 DCAF5 PCDHB8 TBC1D12 CNTN2 SLC4A2 EXOC1 NRXN1 CCDC39 SEMA4D CNTN1 DNAJC27
SLC12A2 GAB4 CEP135 SLIT2 ABCA8 ATE1 ERMP1 PAFAH1B1 REV3L ARHGEF10 NDST3 DPYSL3 GRM8 CFAP69 XPO6 USP29 HRH2 INSYN2B PLCXD2 COG5 ENAH TBC1D1 SEMA3D COPA ARHGEF37
DNAJC18 CLASP2 ABLIM3 FAXC PCDHB12 TCF12 STT3A FAF2 MIR491 SLC25A36 WASHC2A FAT1 KIAA1958 SULF2 CREBL2 CDH12 SYNJ1 ATM WASHC4 HJURP PPP1R26 STAG2 NEK7 PIGK ANKRD61
DLG5 GRIK4 MPDZ ARFGEF2 XIAP SLIT1 MCPH1 COL25A1 MFSD6 N4BP2 NPAT EPM2AIP1 MARCHF1 FAM169A EML6 PCDH19 PCDHA5 CREB3L2 POT1 SETBP1 NF1 EIF1AY RB1CC1 PCDHA7 KCNH8
VEZF1 FOLH1 ZNF804B ITCH UBE4A GNPTAB CCDC157 TSPYL4 DNAJC6 PHLPP2 NHS ADCY10 IFFO2 ZMYM4 KLHDC10 TRPM2 MAPK10 PRKDC PPP2R5E HHIP KMT5B EIF2AK4 ZNF618 ERLEC1 PCDHA8
BIRC8 GNAQ OTUD7B EHBP1 TRPM7 GNL3L CDH2 CFAP61 PLAGL1 FAM199X CAND1 RRM1 TRIM66 PLXNB3 ATL3 KLHL20 LAMA2 DPYD ACAD9 ASXL3 LRRN1 SLC16A14 CRB1 TRPV2 PCDHA9
ADGRG2 COL4A4 F8 LIFR KIF16B VPS36 TMPPE BBX ABCB7 DPP10 TBC1D8B PARP8 CYP4X1 OGFOD1 TMEM196 KIF26B ANKRD27 WASHC2C ACACA
